Organism: Homo sapiens
Source: Harmonizome dataset LINCS L1000 CMAP CRISPR Knockout Consensus Signatures
Set type: gene perturbation
Association: gene-gene associations by differential expression of gene A following perturbation of gene B
Measurement: gene expression by L1000 assay

Increased expression (249):
CHAC1 WASHC4 TACSTD2 TNFSF10 RRS1 IGF2BP3 MYBPC1 COL15A1 RTN2 GULP1 RGS4 CXCL13 VLDLR ATP6V1D COG7 AMDHD2 DNAJA3 SLC38A2 HSPA1A KRT17 HAL VEGFA NFE2L3 SPATS2L DNAJA1
PTGER3 UGP2 NIBAN1 ISG15 CXCL10 GADD45A USP15 IFIT1 IFI27 CXCL11 SERPINB8 CD55 PLK2 SNAP25 NVL CITED2 TLK2 HOXB6 ACTA1 MCM2 EPCAM CSRP3 PLPP2 TNFRSF12A FGFR1
LOX SERPINI1 PLOD2 KRT14 POSTN CCNB1IP1 ELOVL5 TMEM158 MAN2A1 RIGI SERPINA5 MAGEA3 MMP11 HSPA6 RSAD2 CLDND1 NMD3 FADS3 RPL10 SCGB1D2 CALML5 NSA2 MARCKS DSP OASL
PAEP TFPI2 NAV3 CD36 PHLDA2 CEL SCGB2A1 H2BC5 MSMB SNAI2 ZC3H15 TNNC2 CAPN2 LUM SNHG32 RELB AZGP1 GPR37 PIEZO2 CTSV CCL8 OSBPL3 TMEM126B USP18 ERBIN
ACTG2 IRF1 TMEM70 NFE2 ASNS IRF7 RND3 KRT23 EIF2S2 REEP5 GCH1 TIPARP HSPB8 PFKP KLF6 OAS1 CLDN4 GABRP CKM DYSF MPHOSPH8 FZD5 MYO1C GJA1 TJP2
CHMP5 PODXL GDE1 FGF13 TTN TP53BP2 MYL11 MOSPD1 ACTC1 MB NCK1 ATP6V1C1 PSAT1 SMPDL3A ZNF277 HOXB7 ADAMTS5 DCLRE1C TDO2 OAS3 MYBPC2 MAPK1 ITGAM IFIT3 TFRC
NGDN RAMP1 RTP4 ZDHHC17 YBX3 KLHL41 CAV2 ZBTB35 PI4KA DPP4 RALB GREB1 MYH3 RNF6 BAZ1A NUDT9 RAN MYL1 MYRF SH3YL1 CCDC86 SSX1 GZMA RIPK2 CLGN
ABCA12 ZNF84 NPTX1 PSMD12 GBP1 SECTM1 NPIPB3 TUBB2A KRT7 LRIG1 VSNL1 OSBPL8 IL15RA HSPH1 KLHDC2 GNLY EGR1 GALNT3 DNM1L MOB4 HSPA4 TMPRSS4 BTN2A1 MICB OPN3
ARL4A PICALM BPHL UBE2E3 PPP1R15A HCRT BDNF MARCHF5 YES1 CDK7 SCO2 SHROOM2 ATF4 APEX1 PLAAT3 EEF1E1 MUC16 PXN PALMD BTBD3 SV2B ATP6V1E1 HS2ST1 ATP2A1 RBMS1
SMYD2 MAD2L1BP PDCD10 SLC6A14 GTF2B RRP15 SOS1 C11orf58 BYSL PSMA3 CCNG2 DDIT3 RBFOX1 KLK2 PPP2CA TBK1 HNMT SHC1 FZD6 TNNT1 EVI2A TDG NEU1 RNF125

Decreased expression (248):
HMGCS1, OLFM4, ADIRF, CLU, FGFR3, FCGBP, IGFBP2, PTGS2, AQP1, CEACAM6, BGN, SRC, SSBP2, FABP1, SORL1, IGFBP4, LGALS13, ZNF423, MMP9, ALCAM, CXCL12, AUTS2, SOCS2, DHCR24, TIMP3,
PDCD4, MGP, HERPUD1, AEBP1, FEZ1, FHL1, PBX1, ID1, BLNK, PADI2, MSMO1, MXRA5, AGR2, TSPAN7, CCNF, PDGFD, EPHX1, DACH1, FAM107A, RAPSN, XPNPEP1, ALDH1A1, CA12, ACKR3, IGFBP6,
CLCA1, CEACAM7, ELN, CST3, SAMSN1, MAOA, TP53, NES, ERLIN2, SORBS3, AXL, GPX2, JUND, TFF1, CDC20, CACNA2D2, SPARC, COCH, RASSF2, CYP51A1, GPD1L, ARID4A, GPX3, ISYNA1, ADH1C,
EHD2, JCHAIN, GPSM2, RRBP1, MYBL2, C7, COL4A3, SYNM, SRPX, DNASE1L3, HCLS1, DCXR, CHI3L1, THBD, MYH11, CES1, SLC39A8, BEX1, FADS1, CTSK, ST3GAL5, NEBL, TPSAB1, SLC26A2, CYP4F3,
MYO5C, RNASE1, MN1, ITGB4, PFKFB3, PLPBP, STXBP2, FUCA1, VWF, RAB11A, GATAD2A, ATP10B, KCNJ16, PFN1, SEL1L3, SPRY2, CBX5, MMP3, HMGB1, TXLNA, HYOU1, FGFBP1, ACAT2, FTH1, PER2,
ZBTB20, ITGA8, HBB, PPP1R3C, BMP4, WDTC1, SLC16A4, KRT20, LEPR, NAT2, ERBB2, SPRED2, PCGF2, DPYSL2, ALDOA, DHCR7, POU2AF1, DKK3, FTO, BRCA1, PNMA8A, RBPMS, GOLPH3L, ID4, TNS1,
CD302, C5AR1, METRN, NR3C2, KRT19, GPA33, GALNT6, CYP27B1, WWOX, FOXF1, XPO7, SDC1, EIF1AY, BMP2, LMNB1, CALR, ZSCAN18, PROM1, ARSL, SDC3, ABHD6, PDIA3, ITGBL1, NR1I2, HNRNPUL1,
NUCKS1, ADD3, PLSCR4, PRR5L, RPS4Y1, CRABP2, TYROBP, CYBA, ATP1A2, FBXO11, CPQ, SF3A2, AKR1B10, TMEM255A, LMCD1, ADGRG6, COL6A1, EFEMP2, SELENBP1, SERPING1, ANPEP, UAP1, PTPRD, MAB21L2, SCD,
C1R, WFS1, FSTL1, COLEC12, NDNF, HNRNPA0, LEFTY1, ALDH3A2, TTC19, CTSZ, SCG5, CXCL6, HMGCS2, OLFML3, CXCL5, PTPRN2, THYN1, SLC19A1, LYZ, HADHA, SPINK4, POLR2L, CHRDL1, SQLE, LONP2,
ARHGEF40, KIF18B, PRELP, ACD, MTUS1, NSG1, LTF, DDHD2, FASN, ZHX3, LIMCH1, EMP2, CYP27A1, GIPC2, FUT8, CDH2, SLCO2A1, UGT2B17, ABCB1, VWA5A, IGFBP5, SLC4A4, PPA2

Gene list: CPVL
carboxypeptidase, vitellogenic-like. The protein encoded by this gene is a carboxypeptidase and bears strong sequence similarity to serine carboxypeptidases. Carboxypeptidases are a large class of proteases that act to cleave a single amino acid from the carboxy termini of proteins or peptides. The exact function of this protein, however, has not been determined. At least two alternatively spliced transcripts which encode the same protein have been observed. [provided by RefSeq, Jul 2008] (NCBI Entrez Gene Database, 54504)
Link: https://ncbi.nlm.nih.gov/gene/54504
